Gene list: valdecoxib-6378
Species: Homo sapiens
Database: Harmonizome dataset CMAP Signatures of Differentially Expressed Genes for Small Molecules
Set type: small molecule perturbation
Association: gene-small molecule associations by differential expression of gene following small molecule perturbation
Measurement: gene expression by microarray

Increased expression (99):
- NDRG2 (NDRG family member 2)
- SULT1B1 (sulfotransferase family 1B member 1)
- ARRB1 (arrestin beta 1)
- SHANK1 (SH3 and multiple ankyrin repeat domains 1)
- MAPRE3 (microtubule associated protein RP/EB family member 3)
- CBL (Cbl proto-oncogene)
- EPX (eosinophil peroxidase)
- ABCG2 (ATP binding cassette subfamily G member 2 (JR blood group))
- DOK1 (docking protein 1)
- OGA (O-GlcNAcase)
- GGT1 (gamma-glutamyltransferase 1)
- SULT4A1 (sulfotransferase family 4A member 1)
- ALDOB (aldolase, fructose-bisphosphate B)
- SMC1A (structural maintenance of chromosomes 1A)
- DTNB (dystrobrevin beta)
- LOC157562
- S100A12 (S100 calcium binding protein A12)
- UBE3A (ubiquitin protein ligase E3A)
- CCL13 (C-C motif chemokine ligand 13)
- EMP1 (epithelial membrane protein 1)
- H1-6 (H1.6 linker histone, cluster member)
- APBB2 (amyloid beta precursor protein binding family B member 2)
- ETV1 (ETS variant transcription factor 1)
- DNAH9 (dynein axonemal heavy chain 9)
- BLK (BLK proto-oncogene, Src family tyrosine kinase)
- PDE10A (phosphodiesterase 10A)
- C1QTNF3 (C1q and TNF related 3)
- TRIM29 (tripartite motif containing 29)
- ANGEL2 (angel homolog 2)
- CELF2 (CUGBP Elav-like family member 2)
- MRPS18C (mitochondrial ribosomal protein S18C)
- RAB28 (RAB28, member RAS oncogene family)
- SCN3B (sodium voltage-gated channel beta subunit 3)
- KCNJ5 (potassium inwardly rectifying channel subfamily J member 5)
- CYLC1 (cylicin 1)
- LYPD1 (LY6/PLAUR domain containing 1)
- ARHGAP1 (Rho GTPase activating protein 1)
- KRT19P2 (keratin 19 pseudogene 2)
- HYAL3 (hyaluronidase 3)
- KRT6B (keratin 6B)
- PDGFB (platelet derived growth factor subunit B)
- SLC4A1 (solute carrier family 4 member 1 (Diego blood group))
- GNG7 (G protein subunit gamma 7)
- CYP4F3 (cytochrome P450 family 4 subfamily F member 3)
- ATP8A2 (ATPase phospholipid transporting 8A2)
- TTC12 (tetratricopeptide repeat domain 12)
- CA5B (carbonic anhydrase 5B)
- RNF126P1 (ring finger protein 126 pseudogene 1)
- FCGR2A (Fc gamma receptor IIa)
- HOXC11 (homeobox C11)
- FOSL2 (FOS like 2, AP-1 transcription factor subunit)
- IGFBP7 (insulin like growth factor binding protein 7)
- ZFAND5 (zinc finger AN1-type containing 5)
- HBS1L (HBS1 like translational GTPase)
- SLC30A10 (solute carrier family 30 member 10)
- SLC6A11 (solute carrier family 6 member 11)
- GPR3 (G protein-coupled receptor 3)
- FOXG1 (forkhead box G1)
- PFKFB2 (6-phosphofructo-2-kinase/fructose-2,6-biphosphatase 2)
- ADAMTS12 (ADAM metallopeptidase with thrombospondin type 1 motif 12)
- RARS1 (arginyl-tRNA synthetase 1)
- ADD2 (adducin 2)
- CAMSAP1 (calmodulin regulated spectrin associated protein 1)
- RRBP1 (ribosome binding protein 1)
- MAPK8IP2 (mitogen-activated protein kinase 8 interacting protein 2)
- TTLL7 (tubulin tyrosine ligase like 7)
- IGFLR1 (IGF like family receptor 1)
- HLA-DPA1 (major histocompatibility complex, class II, DP alpha 1)
- MRTFA (myocardin related transcription factor A)
- OVOL1 (ovo like transcriptional repressor 1)
- PTPRN2 (protein tyrosine phosphatase receptor type N2)
- SRPK2 (SRSF protein kinase 2)
- LEFTY2 (left-right determination factor 2)
- LATS1 (large tumor suppressor kinase 1)
- HNF4A (hepatocyte nuclear factor 4 alpha)
- JADE2 (jade family PHD finger 2)
- MFAP3 (microfibril associated protein 3)
- BCAN (brevican)
- RAB3B (RAB3B, member RAS oncogene family)
- ZNF816 (zinc finger protein 816)
- NPFFR1 (neuropeptide FF receptor 1)
- TBCD (tubulin folding cofactor D)
- CEP162 (centrosomal protein 162)
- TMEM63A (transmembrane protein 63A)
- RABEP2 (rabaptin, RAB GTPase binding effector protein 2)
- EGFL7 (EGF like domain multiple 7)
- STRN (striatin)
- PART1 (prostate androgen-regulated transcript 1)
- NEK3 (NIMA related kinase 3)
- NFKBIB (NFKB inhibitor beta)
- FZR1 (fizzy and cell division cycle 20 related 1)
- IVNS1ABP (influenza virus NS1A binding protein)
- BLTP1 (bridge-like lipid transfer protein family member 1)
- CCNK (cyclin K)
- PDCD2 (programmed cell death 2)
- TAF6L (TATA-box binding protein associated factor 6 like)
- IL1R1 (interleukin 1 receptor type 1)
- PIP5K1A (phosphatidylinositol-4-phosphate 5-kinase type 1 alpha)
- RASL11B (RAS like family 11 member B)

Decreased expression (99):
WDR33, CD70, ARID3B, CD33, HHIPL2, DDX60, GOLGA6A, S1PR1, GNA15, NIPSNAP3B, CPEB1, ST6GALNAC5, TTN, ZNF428, RYR1, C1orf54, RAB36, OTOR, RPRM, TESK2, COX6A2, CLDN9, PAQR6, COL21A1, HNRNPA3P1,
TMEM183A, POPDC2, XAF1, PAQR5, PCDHA9, RND1, N4BP2L2-IT2, HPN, TTC21B, ZNF528, RUSC2, ERC2, PTGER2, ATP6V1G2, ALPK1, TMEM40, ERMAP, RAB3D, LAX1, XDH, H2BC11, BBC3, EIF5A2, TSPAN9, ZSCAN2,
CYP2A7, CPPED1, ZNF671, IFNW1, B3GALT4, CNTLN, CLEC7A, DPF3, RNASE2, NKX3-2, PRB3, PADI1, MMP13, ZNF606, ONECUT2, HSPA1L, KRT31, MTSS2, GSTT4, GRM4, ALOX12, F2RL3, VPS9D1, ARID5A, CAMKMT,
ITIH2, H3C1, CPLX2, SEMA6B, ROBO4, PCDHGA8, RAB38, FLJ22184, ABCG4, SCN1B, C22orf46P, CERS4, H4C1, RIMS1, DSCAM, DPF1, TRPC5, OR2B6, SLC2A11, WT1-AS, MICOS10P1, KCNK5, DNAI7, GPRASP1
